methyl-benzethonium
Homo sapiens, Harmonizome dataset LINCS L1000 CMAP Chemical Perturbation Consensus Signatures

Set type: small molecule perturbation
Association: gene-small molecule associations by differential expression of gene following small molecule perturbation
Measurement: gene expression by L1000 assay

Increased expression (13):
- GADD45B (growth arrest and DNA damage inducible beta)
- ATF3 (activating transcription factor 3)
- SNHG32 (small nucleolar RNA host gene 32)
- NUPR1 (nuclear protein 1, transcriptional regulator)
- CDC25B (cell division cycle 25B)
- NFKBIA (NFKB inhibitor alpha)
- HMOX1 (heme oxygenase 1)
- JUNB (JunB proto-oncogene, AP-1 transcription factor subunit)
- BTG1 (BTG anti-proliferation factor 1)
- ATF4 (activating transcription factor 4)
- GTPBP2 (GTP binding protein 2)
- PMAIP1 (phorbol-12-myristate-13-acetate-induced protein 1)
- NFIL3 (nuclear factor, interleukin 3 regulated)

Decreased expression (12):
DFFA, MCM3, GINS2, DSCC1, CDC42, CDC25A, MACROH2A2, FEN1, TYMS, MRPL20, MSH2, CNP
